# Stability Measurements Rbms1 Control GSE147743 1

Organism: Homo sapiens
Source: Enrichr library RNAseq Automatic GEO Signatures Human
Set type: genes differentially expressed between conditions of a GEO RNA-seq study

Up-regulated or higher (250):
DARS2 SFXN1 CDC50A ITM2B SERPINE2 ALDH1A3 S100A2 EEF2K GPD2 LAMP3 TTC7A TMEM87B LAMB3 SYT13 HBE1 CNTN1 MCAM PROCR CYP27A1 PLXNC1 NCAPG2 PLS3 SCYL2 WWC2 MAOA
NEK3 CLIC4 HMGA2 XPR1 ARSB FN1 RPL19 ICAM2 MICAL2 NAGA MAPRE2 ARHGDIA MIA-RAB4B BACE2 RBMS1 SCD AADAT CDH13 KLK7 LITAF LAMA3 SGMS2 TP53I11 CHD3 SDC4
MAEA FAM114A1 SETD7 PDPK1 NEBL CDC42EP5 NXN HNF4A PLEKHA6 FHL1 SERPINB5 KRT16P6 GPRC5B TMPRSS3 ITGA6 SERPINF1 BICC1 P2RX4 SDC3 GPX3 TNNC1 IL13RA1 ATP9A CDH23 MTMR6
CDYL2 LCN2 DDX21 SCARA3 ADRA2C COQ5 PMEPA1 SACS TREML2 NRP2 SRPX CST4 CARD19 SVIL IGFBP3 ITPK1 LPCAT2 SCO1 LHFPL6 WWC3 TMEM35B GSTM4 C6orf132 CCND2 CCDC50
SLC7A11 CAB39L UBE2E2 MAL2 TRMT6 NACC1 SHQ1 QPRT AMOT STC2 KRT13 EPN2 ILDR2 PRRC2B EPS8L3 BTBD16 WNT10A SPATA2 CDH3 USP46 CD9 SH3BGRL2 ITPRID2 ZNF714 GM2A
MARCKS CLDN7 SPINT1 CDC42BPG TMEM117 UBASH3B DPY19L1 CDA SH3RF1 PTGES3 ATP6V1G1 S100P ANKRD13A CCDC69 ADCY7 FICD SLC30A5 ZNF91 MFAP3 ATP2B4 TMEM170A MAPK13 PADI1 MIA IL6ST
ATG14 RPS6KA2 LAD1 SERPINA3 PARP14 PARP4 C1orf198 CNNM4 THBS1 ADGRG2 MYOF ISM2 COX20 GARS1 ETNK2 FURIN CST1 TMEM176B PALM2AKAP2 STING1 ARHGEF37 LIMCH1 GDPD5 ELK1 BMI1
CCND1 SDCBP MPRIP PRNP GNA11 IL6R SLC6A6 LOXL4 PCP4 CYB5R2 CDH1 UBE2L6 AKAP12 CD109 B4GALT1 NPC2 PLEKHB1 VIL1 ROBO1 FEZ1 ADAMTSL2 RAC2 CD46 DKK3 MMP14
MSLN GALNT12 GXYLT2 GPRC5A CNP CDC42EP1 KIF1C KRT75 PPP6R1 SLC2A10 PAEP MT2A PRSS2 ASNS AP1M2 DAG1 ZNF185 MICALL1 SLC25A43 FKBP14 TINAGL1 PSTPIP2 CALM2 MELTF PRXL2B
CDV3 RHOBTB3 ABR SCPEP1 UNC13D CTSZ NIBAN1 RNF6 KATNAL1 CPD IFI35 SQOR SLC7A7 MAGEC2 MYO15B MRC2 DNAJC22 TCF12 NTN1 ABHD2 CCDC3 PARM1 NGFR CAND2 RP11-514P8.7

Down-regulated or lower (250):
KCNH8, CAMK4, TRPM3, SUGCT, STX1A, IFITM1, CROT, PSG11, OGDHL, RP11-624J6.2, ALPK2, PARP6, THOC3, TPP2, NAP1L2, RABL6, CCDC7, PCDHAC2, CDK8, POGLUT2, ABCA4, STMN3, SMIM10, ZDHHC2, HBA1,
CAV1, TMEM237, ATP6AP1L, POU4F1, NEK11, STXBP5L, SYP, RSL24D1, GPR155, CPLX1, IL18R1, LIX1, PTBP2, HSPA14, PCCA, CAT, TYW1B, THUMPD1, TXLNB, TPD52L1, ADAM18, FAM234B, DPYSL4, ZAP70, ANK2,
PSD, ASB4, PCDHB16, TMEM151A, UBAC2, SLC24A3, AP3B2, TTPA, NKAIN1, COX7C, RDH10, CADM1, PSG5, GPR183, CNOT7, TRIM9, CAMKV, PDZD4, GRM8, GAD1, RUNDC3A, FLVCR1, BRSK2, KRT6A, RTN2,
SHOC1, CRYZ, TSPAN12, INTS13, FSD1L, SNAP25, STT3B, TRDC, CLEC11A, TMC6, FPR3, HSPA4L, RIMS2, MYO3B, GART, SLX1A, PLXNA4, MLF1, EPM2A, OLFM1, CACNA2D3, HSD17B7P2, EFNB2, CNPY1, NTNG2,
CREG1, U2SURP, RP11-582E3.4, MAPK8IP2, FAM9B, DOCK11, CIBAR1, CADPS, USP33, SRRM3, KIAA0408, PSG2, UNC13A, RP11-262M14.2, COPS5, RAB39A, SLC9A2, CTNNA2, EGFLAM, MMP24, SCG3, TRMT9B, TYW3, TAC4, ZHX1,
AP1S2, CDKN3, TM9SF2, GPR158, SLC44A5, ZKSCAN7, FAM184A, ATP6V1B2, AGPAT5, CELF4, PCSK1, RAB3C, SLC1A3, CHGA, DISP3, DES, EIF3E, CRMP1, KLHL3, CDX4, CUL4A, NFASC, AMOTL1, CHRNB2, ABCB1,
CARMIL2, ADAMTS19, SUSD2, ST7L, SCRT1, TMEM204, METTL9, IFI27, CCDC148, LAPTM5, AFF3, ADRA1A, ZBTB46, PAIP2B, STXBP6, SINHCAFP3, NCALD, DYNC2LI1, TCEA1, JPH3, ATP1A3, IPO5, CPVL, SVEP1, DCAF8L2,
UROC1, SCAMP5, SAMSN1, GPR19, GGH, MUCL1, FAT1, GABRA3, LSM1, FGF9, MANEAL, MMP7, MGAT4B, CCDC90B, IMPA1, RGPD1, ENOX1, MCTP1, SCG2, CDH11, SPTLC3, SMCO2, MAPK8IP1, GZMA, NDUFAF6,
RP3-403A15.5, ATP13A3, AC009502.1, CDKN2B, SKP2, ITGA1, CD52, CHGB, SPIDR, ACTL6B, CFAP96, KCNQ2, KANK4, ELAVL2, ZNF582, CHI3L1, TEX30, DIS3, C5, VGF, TMEM198, TCEA1P2, FAM185BP, ITGBL1, HSDL2,
PGBD5, SYN1, CYS1, APIP, PSG4, SKAP1, HMGN3, MPP3, XKR7, PDHX, NPM2, BCKDHA, ARPC3, CA10, RAD51AP2, PSG9, GDAP1, WDR17, DSCC1, GRIP2, PDE2A, TMEM67, EIF4E2, SARAF, VRK1

Study: GSE147743
